Organism: Homo sapiens
Source: Enrichr library LINCS L1000 Chem Pert
Set type: genes differentially expressed after treatment with a drug or compound
Resource: https://clue.io/

Up-regulated or higher (103):
DENND1A GREM1 ASPN H2BC12 DPT CFB FGL2 RTN1 C1S NUP210 OLFML2A H2BC5 CCL8 PDE2A CLGN MXRA5 SLC1A3 CLU EGR1 IRF8 PSTPIP2 CXCL9 CPE NUPR1 RAB11FIP1
SERPINF1 AREG ZNF91 CCL5 IFI27 PER2 FHL1 FLRT2 XIST PEG10 AGT PTPRD MCTP1 RSL1D1 BLNK CHI3L1 CXCR4 FBLN1 PEG3 ANGPTL2 SCGB2A1 TCF4 IGHMBP2 ADIRF CSTA
CCN3 SFRP4 ALB GUCY1A1 AKAP8L TSPAN6 PDGFRL PLXNC1 FOLR1 GUCY1B1 S100A8 DHRS2 CXCL13 GAL TFPI2 MT1E GLUL RASA4 DAXX H1-2 ISYNA1 ATF3 GPNMB GPM6B COQ8A
COL15A1 C3 SYNE2 GAD1 FUT4 TMEM164 S100A9 JAM2 ZNF264 MT1F IDO1 TMT1A CASP1 TSPAN7 NKG7 C1orf115 SCG5 PI3 RARRES2 FCGR1BP CELF2 C1R SYBU ADH1B GPR183
P4HTM CXCL10 PBX3

Down-regulated or lower (68):
- ALCAM (activated leukocyte cell adhesion molecule)
- ALDH3A2 (aldehyde dehydrogenase 3 family member A2)
- AMIGO2 (adhesion molecule with Ig like domain 2)
- APOBEC3B (apolipoprotein B mRNA editing enzyme catalytic subunit 3B)
- AQP3 (aquaporin 3 (Gill blood group))
- ATF6 (activating transcription factor 6)
- ATP1B1 (ATPase Na+/K+ transporting subunit beta 1)
- AURKA (aurora kinase A)
- BCHE (butyrylcholinesterase)
- CCNA2 (cyclin A2)
- CD58 (CD58 molecule)
- CD59 (CD59 molecule (CD59 blood group))
- CEACAM6 (CEA cell adhesion molecule 6)
- CEMIP2 (cell migration inducing hyaluronidase 2)
- COTL1 (coactosin like F-actin binding protein 1)
- CSNK1A1 (casein kinase 1 alpha 1)
- DDIT4 (DNA damage inducible transcript 4)
- DDX3Y (DEAD-box helicase 3 Y-linked)
- DLGAP5 (DLG associated protein 5)
- EIF1AY (eukaryotic translation initiation factor 1A Y-linked)
- ELF5 (E74 like ETS transcription factor 5)
- EPHA3 (EPH receptor A3)
- ETV1 (ETS variant transcription factor 1)
- FLRT3 (fibronectin leucine rich transmembrane protein 3)
- FZD7 (frizzled class receptor 7)
- GALE (UDP-galactose-4-epimerase)
- GLRX (glutaredoxin)
- GTF2A2 (general transcription factor IIA subunit 2)
- HMMR (hyaluronan mediated motility receptor)
- HOXB7 (homeobox B7)
- HPGD (15-hydroxyprostaglandin dehydrogenase)
- HSPA8 (heat shock protein family A (Hsp70) member 8)
- IER3 (immediate early response 3)
- IGFBP4 (insulin like growth factor binding protein 4)
- ITGA6 (integrin subunit alpha 6)
- KIF20A (kinesin family member 20A)
- KRT7 (keratin 7)
- LIMCH1 (LIM and calponin homology domains 1)
- LTF (lactotransferrin)
- NFATC3 (nuclear factor of activated T cells 3)
- NIT2 (nitrilase family member 2)
- NUP37 (nucleoporin 37)
- POLE2 (DNA polymerase epsilon 2, accessory subunit)
- PPP3CA (protein phosphatase 3 catalytic subunit alpha)
- PSMG1 (proteasome assembly chaperone 1)
- RGS2 (regulator of G protein signaling 2)
- RPS4Y1 (ribosomal protein S4 Y-linked 1)
- S100A11 (S100 calcium binding protein A11)
- S100P (S100 calcium binding protein P)
- SDHC (succinate dehydrogenase complex subunit C)
- SERPINB5 (serpin family B member 5)
- SKIC8 (SKI8 subunit of superkiller complex)
- SLC1A1 (solute carrier family 1 member 1)
- SRGN (serglycin)
- TAGLN2 (transgelin 2)
- TCF12 (transcription factor 12)
- TCN1 (transcobalamin 1)
- TFPI (tissue factor pathway inhibitor)
- TLR4 (toll like receptor 4)
- TMEM100 (transmembrane protein 100)
- TMEM47 (transmembrane protein 47)
- TNC (tenascin C)
- TOP2A (DNA topoisomerase II alpha)
- TRIOBP (TRIO and F-actin binding protein)
- TUBB3 (tubulin beta 3 class III)
- TUBB4B (tubulin beta 4B class IVb)
- VCP (valosin containing protein)
- WDR1 (WD repeat domain 1)

Set: LJP006 A375 24H-A443654-1.11
